Organism: Homo sapiens
Source: Harmonizome dataset LINCS L1000 CMAP CRISPR Knockout Consensus Signatures
Set type: gene perturbation
Association: gene-gene associations by differential expression of gene A following perturbation of gene B
Measurement: gene expression by L1000 assay

Increased expression (250):
ADO, RPS4Y1, TGFBI, FABP7, GOLGA8A, MGP, KRT7, POLG2, DNAJA3, TESC, ZBTB18, KDM5D, TGM2, GZMK, DGKZ, CHST2, TSPYL5, NIBAN1, SIDT2, LYN, AP2M1, SORD, CCL5, CYP1B1, TNC,
CTSH, JCHAIN, FGR, ATP6V0E2, CST3, PTN, LDOC1, SFRP1, NFIB, NELL2, MMP7, MYH11, TMEM158, SFTPA2, IDO1, EIF1AY, CSGALNACT1, TATDN2, NME4, PGC, SLC5A6, PRKCB, MSMB, PCP4, IL7R,
WSB2, CXCL9, GPI, LTBP2, SKIC2, LTF, CCL19, SERPINF1, PDIA3, RUFY3, HLA-DPA1, ALDOA, RAD23B, EFHD2, LMNB2, CRIP2, PTPA, PRR7, PRKCZ, EGR2, TSPO, USP13, IKBKE, DMXL2, FLNA,
GNAS, SGSM2, MAGED1, UBE2S, GGA1, ANXA5, STEAP3, SLC25A1, LGALS1, MYBL1, LRP8, FOXM1, CD8A, TRPM4, METRN, CCNF, SMARCA2, SUCLG2, SFTPC, IRS2, GSTT1, SEMA4C, TMED3, PROM1, SEMA3C,
NPTXR, FUCA1, CLASRP, FLOT2, EIF4B, XPOT, SLC24A3, NR2F2, OLFM4, TSPAN4, PRC1, NAAA, TARP, GANAB, NBL1, ADAT1, MYBL2, TNFSF13, LSM5, ZNF274, C4BPA, MEPCE, CBX6, STUB1, PYGB,
HERPUD1, ELAPOR1, TSPAN8, SMYD2, ADGRE5, JADE1, PAN2, PDLIM7, BCAS3, CD320, OBSL1, QPCT, ATP8A1, PLOD2, R3HDM1, PIK3CD, XYLT1, POLR2I, SLC26A2, HS3ST2, TXNDC9, P4HB, DVL1, ATP13A2, CCDC47,
CTSW, PDE8B, ABCB6, MLPH, CMPK1, TRIM28, MTARC1, GTSE1, OLFM1, GNAI2, LY75, PTP4A2, DDX3Y, CCDC92, THEM6, CIRBP, MCUB, AURKA, CDC25B, SORBS3, MAGEF1, CXCL13, ATP13A3, ODC1, MOAP1,
PTPN18, GPAA1, NELFB, SORBS2, LPCAT1, ANXA6, ELF5, CCR5, SV2B, CLEC7A, TOR3A, IGF2BP3, ZCCHC24, PFKL, EHBP1L1, FADS1, TADA3, MBOAT7, PIK3R1, SLC25A37, CPVL, EIF3B, GCHFR, CHRDL1, RMI1,
FKBP10, LOXL1, MALT1, AP2S1, NADK, SPINT2, PHF20, NRN1, CCL21, FGL2, RXRA, MICALL1, MICALL2, LIG1, SPHK1, G6PD, PAK4, INTS1, AKAP7, CLEC4A, ACTC1, SMARCA4, SVIL, ENDOG, STARD7,
PACSIN3, GSPT2, NPY1R, POSTN, TSPAN13, FIS1, HIRA, GRAMD4, KLK2, ZMIZ2, BRD3, AKT1, BTBD2, POLR2E, UBP1, DHCR7, ARPC4, ENTPD6, RBM47, BTBD1, PLA2G7, NRGN, EPHA4, NT5DC2, NUCKS1

Decreased expression (249):
F2RL1, XIC, RGCC, IFI27, PCK1, HSPB1, GNAI1, MAP7, GJA1, ADM, CCN2, HSPA2, TUBB2A, CA2, KLK10, IFIT1, SERPINB2, MX1, ATF3, CXCL8, PDGFD, SELENOP, CLDND1, IFI44L, CLEC2B,
PERP, RNASE1, AGTR1, AOC1, MTUS1, CLIC5, IFI44, TMEM176B, RAPGEF5, ADIRF, SGCE, IFITM1, S100A8, CRABP2, ISG15, ITGA6, SERPINA5, POLR2D, IFITM2, RSAD2, SCGB2A1, MYO1D, GSTA1, TRAM1, EFHD1,
EMX2, CNN3, SST, PEG10, SNAI2, GATA6, DUSP1, MAN1A1, CD69, CARMIL1, CALB1, KLK6, KLK8, RCAN1, BMP4, FABP5, HSD11B2, S100A7, BTG3, PITX3, ITM2C, ALDOB, ACKR3, SCNN1A, MMP10,
IL1R1, CXCL2, AREG, EXOC5, NAT1, LRRC17, OAS3, CA12, GPR37, ABCG2, IL1A, ELL2, CD9, RHOB, SELE, CXCL3, XPO7, RIGI, ABCA8, CYP3A5, WT1, MYRF, IFI6, DCN, IL6ST,
FBXO11, TIMP3, CD34, EAF2, OSR2, VNN1, IFI16, S100A9, KLF6, AQP1, HERC6, RELB, CAV1, HSPA1A, NECTIN3, GRB7, ALDH1A1, FBN2, SCGB2A2, PLAT, SCGB1D2, EFNA1, ALDH8A1, NID1, MRPL18,
BPHL, CSRP2, SCEL, TSPAN7, CASP10, AKR1C3, BAALC, CFI, PELI1, TOX, RANBP9, TANK, ARHGEF12, ASS1, BBOX1, AP2B1, GASK1B, PXDN, HOXB6, IFITM3, FMO1, CAVIN2, NR4A2, CASP4, FRMD4B,
CHAC1, TPBG, HSP90AA1, SERPINB9, AKR1B10, UPP1, HOXB2, CLCA2, MCL1, RARRES2, GPR88, ACKR4, ISG20, CLCA4, ABLIM1, ARHGDIB, DOK5, MBNL2, CNIH4, PFKFB3, LOX, SPRR1B, TUBB2B, TGFBR2, PMAIP1,
EZR, ACTR10, TDO2, TFPI2, ANGPT2, SLC2A5, PTHLH, TWSG1, KRT20, ZBED2, PPP2CB, MYOF, F3, RHOBTB3, OAS2, WLS, BCAT1, CXCL10, TPM4, CHST15, DMAC2L, RFTN1, CAMK2N1, NDUFV2, FBN1,
PDZD2, DDX60, KLK5, FGFBP1, EMP1, IFIT5, CAV2, UXT, CYBRD1, PSAT1, SPON1, IFIT3, DNAJB9, S100A14, DPP4, LGALS4, HPGDS, RAB1A, ACOT13, GLUD2, CRCT1, PLA2G2A, KRT23, HSPE1, PRG2,
RYBP, HBEGF, SAV1, COLEC12, SLC7A11, OPTN, CALD1, TMEM100, ZNF395, SERPINB1, MRPS28, DIPK1A, SAMD9, MYO1B, ENPP2, USP18, IL33R, NDRG1, GATM, CNTN1, DLX2, IRF7, CEACAM1, ENPP4

Gene set: CLCF1
cardiotrophin-like cytokine factor 1. This gene is a member of the glycoprotein (gp)130 cytokine family and encodes cardiotrophin-like cytokine factor 1 (CLCF1). CLCF1 forms a heterodimer complex with cytokine receptor-like factor 1 (CRLF1). This dimer competes with ciliary neurotrophic factor (CNTF) for binding to the ciliary neurotrophic factor receptor (CNTFR) complex, and activates the Jak-STAT signaling cascade. CLCF1 can be actively secreted from cells by forming a complex with soluble type I CRLF1 or soluble CNTFR. CLCF1 is a potent neurotrophic factor, B-cell stimulatory agent and neuroendocrine modulator of pituitary corticotroph function. Defects in CLCF1 cause cold-induced sweating syndrome 2 (CISS2). This syndrome is characterized by a profuse sweating after exposure to cold as well as congenital physical abnormalities of the head and spine. Alternative splicing results in multiple transcript variants encoding distinct isoforms.[provided by RefSeq, Oct 2009] (NCBI Entrez Gene Database, 23529)
Link: https://ncbi.nlm.nih.gov/gene/23529
